# CPC005 HCC515 6H-digitoxigenin-10.0

Organism: Homo sapiens
Source: Enrichr library LINCS L1000 Chem Pert
Set type: genes differentially expressed after treatment with a drug or compound
Resource: https://clue.io/

Up-regulated or higher (66):
- AASS (aminoadipate-semialdehyde synthase)
- ADAMTS7 (ADAM metallopeptidase with thrombospondin type 1 motif 7)
- AK2 (adenylate kinase 2)
- AKR1A1 (aldo-keto reductase family 1 member A1)
- ALPK1 (alpha kinase 1)
- AMDHD2 (amidohydrolase domain containing 2)
- APMAP (adipocyte plasma membrane associated protein)
- ARHGAP28 (Rho GTPase activating protein 28)
- ARIH1 (ariadne RBR E3 ubiquitin protein ligase 1)
- ASAP2 (ArfGAP with SH3 domain, ankyrin repeat and PH domain 2)
- ASRGL1 (asparaginase and isoaspartyl peptidase 1)
- BMP10 (bone morphogenetic protein 10)
- C11orf71 (chromosome 11 open reading frame 71)
- C1orf35 (chromosome 1 open reading frame 35)
- C2CD2L (C2CD2 like)
- C6orf62 (chromosome 6 open reading frame 62)
- CA14 (carbonic anhydrase 14)
- CALU (calumenin)
- CAPN10 (calpain 10)
- CCDC59 (coiled-coil domain containing 59)
- CCKBR (cholecystokinin B receptor)
- CCND2 (cyclin D2)
- CD44 (CD44 molecule (IN blood group))
- CDC14B (cell division cycle 14B)
- CEP104 (centrosomal protein 104)
- CEP76 (centrosomal protein 76)
- CHD8 (chromodomain helicase DNA binding protein 8)
- COPZ2 (coat protein complex I subunit zeta 2)
- CPN2 (carboxypeptidase N subunit 2)
- CYP51A1 (cytochrome P450 family 51 subfamily A member 1)
- DSG2 (desmoglein 2)
- EDA (ectodysplasin A)
- EGFR (epidermal growth factor receptor)
- EI24 (EI24 autophagy associated transmembrane protein)
- ELF5 (E74 like ETS transcription factor 5)
- GOLGA1 (golgin A1)
- GPR107 (G protein-coupled receptor 107)
- H2BC4 (H2B clustered histone 4)
- H4C4 (H4 clustered histone 4)
- HLA-DRA (major histocompatibility complex, class II, DR alpha)
- HNF4G (hepatocyte nuclear factor 4 gamma)
- HNRNPL (heterogeneous nuclear ribonucleoprotein L)
- HOMER2 (homer scaffold protein 2)
- HUS1 (HUS1 checkpoint clamp component)
- KLHL9 (kelch like family member 9)
- LAP3 (leucine aminopeptidase 3)
- LIMCH1 (LIM and calponin homology domains 1)
- MACF1 (microtubule actin crosslinking factor 1)
- MBNL1 (muscleblind like splicing regulator 1)
- ODAD2 (outer dynein arm docking complex subunit 2)
- ODR4 (odr-4 GPCR localization factor homolog)
- P4HA2 (prolyl 4-hydroxylase subunit alpha 2)
- PAGR1 (PAXIP1 associated glutamate rich protein 1)
- PKP3 (plakophilin 3)
- PNLIPRP2 (pancreatic lipase related protein 2 (gene/pseudogene))
- PNP (purine nucleoside phosphorylase)
- PRCP (prolylcarboxypeptidase)
- PTPRC (protein tyrosine phosphatase receptor type C)
- RAD50 (RAD50 double strand break repair protein)
- SLC27A3 (solute carrier family 27 member 3)
- TAF1A (TATA-box binding protein associated factor, RNA polymerase I subunit A)
- TIMM8A (translocase of inner mitochondrial membrane 8A)
- TMEM230 (transmembrane protein 230)
- TNFRSF11B (TNF receptor superfamily member 11b)
- UTP14A (UTP14A small subunit processome component)
- WASHC3 (WASH complex subunit 3)

Down-regulated or lower (56):
ADCY2, ADCY9, ADGRE5, AGPAT4, AK2, ALDOA, AMBN, APEX1, ARFRP1, ASGR1, ATF4, B3GALT1, BCR, BLMH, BMP7, BSPRY, C3, CAPRIN1, CASP10, CERK, CHD3, CLEC1B, CLN5, CLPP, CNOT6,
CREB1, CREBBP, CRIPT, CRYZ, CUL9, CYLD, DLEC1, DSP, DTX2, DUSP1, DUSP4, EAF2, ELK4, FEV, FTSJ1, GAR1, GNAS, HLTF, HSPH1, IGFBP1, KPLCE, MELK, NREP, PPIG, PRKCI,
RFC2, RITA1, TMEM248, TRIB3, ZNF821, ZNF83
